# Doxycycline (monohydrate)_LoVo

Organism: Homo sapiens
Source: Harmonizome dataset Tahoe Therapeutics Tahoe 100M Perturbation Atlas
Set type: drug perturbation
Association: gene-drug perturbation associations by differential expression of gene following drug perturbation
Measurement: gene expression by RNA-seq

Doxycycline (monohydrate) perturbation in LoVo cell line (Tahoe Therapeutics)

Increased expression (100):
EPS8, GPRC5A, FAT1, MDM2, SLCO1B3, FLNB, DSCAM, CALB1, NPM1, TXNRD1, SLC7A11, EREG, RPLP0, PABPC1, EEF2, HSP90AB1, GARS1, KCNK1, MED13L, MYO1E, AKAP13, SHROOM3, HSPD1, VCL, CTNNA1,
HNRNPA1, KMT2C, TBL1XR1, ANXA2, CANX, ITGA2, PTPRK, ITGA6, LDHA, PRELID2, SERPINB5, TRIM2, PLAC8, GCNT3, PPP2R2A, ARHGAP26, KRT8, HSPA5, UBE2H, PTPRR, PTPRG, PRRC2C, GOLGA4, DSG3, TJP1,
RFX3, KIF5B, TNFRSF21, PKP2, CDC42BPA, ITPRID2, PRSS3, USP3, TAF1D, TCF12, PPFIBP1, ACTN4, MYOF, PCDHB16, PAG1, GDF15, PPARG, YBX3, PKM, HSPA9, EEF1A1, FOXP1, MUC13, ETNK1, PTBP3,
RAP1B, MATR3, KLF5, ANKRD11, PTPN13, TBC1D8, CCPG1, RPS2, CHD1, SH3RF1, EPCAM, RNF145, RHPN2, P3H2, WWC1, IGF2BP2, CTNND1, KTN1, CDC42SE2, EIF4G2, SLMAP, ARHGEF12, SPTBN1, WAC, PTPN12

Decreased expression (100):
TPT1, RPL31, RPS29, RPS23, RPLP2, RPL37A, RPL35A, HLA-B, RPS11, RABGEF1, RPL38, FTL, INTS6, GMDS, RPS10, RPL9, RPL36, NABP1, LRRC23, HNRNPH1, RCC1, TMSB10, P4HB, NPSR1, FUS,
IFI27, RPS15, COG6, HSP90AA1, DCBLD2, NDRG1, AGR2, RPLP1, RPS8, GOLGB1, LARP1B, RPS6, ZSWIM6, TMED3, FOXO3, HSPH1, RPS13, SEMA3A, RPS14, RPS19, POU2F2, NOP56, RPL8, RPL28, TTC3,
MCU, ANO1, AKAP12, PTPRB, UBAP2, BZW2, SECISBP2, RPS25, SCFD2, MYH14, EGFR, MSH4, RPL27, CSTF3, EOGT, USP36, HNRNPA2B1, MT2A, MAD1L1, CCDC138, TIAM2, VIM, UGGT2, RBCK1, TSLIG3A,
C6orf62, SLC38A2, CATSPERB, ZCCHC7, RPS24, PILRA, NXF1, RPL37, IL32, TRIM72, PCF11, SUGT1, DNAJA1, SEMA3B, APLP2, SEMA4A, RPL36A, PPARD, SLC39A14, PDXDC1, IGFBP3, FLNA, FGF18, UQCRQ, ARHGEF10
